# Let-7 Nr6A1 Mid-Gestation Mrna-Seq Flag-Ha-Nr6A1 Overexpr GSE44158 1

Organism: Mus musculus
Source: Enrichr library RNAseq Automatic GEO Signatures Mouse
Set type: genes differentially expressed between conditions of a GEO RNA-seq study

Up-regulated or higher (250):
Aagab, Abca3, Abca9, Ablim1, Acp3, Acsl6, Acta1, Actg-ps1, Actn1, Acvr1b, Adamts5, Adgra2, Adgrl1, Aif1l, Alcam, Ank3, Ankrd1, Anxa8, Arhgap28, Arhgap29, Arid3b, Atg4d, Bahd1, Btg2, Ca12,
Calml4, Capn15, Capn2, Cat, Ccn1, Ccne1, Cd151, Cd247, Cdkn1a, Cela1, Cfap43, Col16a1, Col26a1, Col3a1, Coro2b, Cplx2, Cramp1, Ctdp1, Ctif, Cxxc5, Cyp26c1, Dab2ip, Dapk2, Ddah1, Dennd2b,
Diras2, Dusp6, Dynlt1-ps1, Eda2r, Elfn1, Ephb2, Evi2a, Evl, F3, Fblim1, Fbln5, Fbxo32, Fer1l6, Flnc, Fmn1, Frmd6, Fxyd5, Fyb2, Gas2l1, Glrx, Gm10110, Gm11189, Gm11814, Gm12380, Gm12712,
Gm12928, Gm13094, Gm13292, Gm13456, Gm13740, Gm14263, Gm14308, Gm15387, Gm17084, Gm18200, GM20388, Gm20431, Gm20458, GM20503, GM20721, Gm2174, Gm2541, Gm2574, Gm27021, Gm28778, Gm29240, Gm3055, Gm3468, Gm3695, Gm37009,
Gm37988, GM42742, Gm43191, Gm44911, Gm45208, Gm4735, Gm5138, Gm5616, Gm5795, Gm6136, Gm6161, Gm6905, Gm7150, Gm8172, Gm8326, Gm8355, Gm9913, Gnai2, Gpam, H2ax, Hhipl1, Hoxa7, Hs3st3a1, Hs3st3b1, Hycc1,
Ifi27l2b, Igf2bp3, Il18, Il33, Itgb3, Kctd12b, Kctd5, Klf13, Klf2, Lrrk1, Lsp1, Ly96, Map4k3, Mcam, Mfap3l, Mfrp, Mmp19, Mrc2, Mrip-ps, Mtcl2, Myh10, Myh9, Myo7a, Ncor2, Ncs1,
Ndst1, Npl, Nr6a1, Osbp2, Oxr1, P4ha3, Parm1, Parp8, Pcdhb22, Pdlim7, Penk, Per1, Pgk1-rs7, Plaur, Plbd2, Plcg2, Plcl1, Plekhb2, Plekhg4, Plekhh2, Plpp3, Polr2a, Ppp1r2-ps4, Pkd1, Prtg,
Ptk2b, Ptms, Ptrh1, Pmp22, Rab11fip3, Rab23, Rarb, Rarg, Reep6, Ret, Rgma, Rhbdl1, Rhob, Rhou, Rnase10, Rnasel, Rpl17-ps10, Rpl27-ps1, Rpl31-ps1, Rps18-ps5, Rps8-ps1, Runx1, Sack1h, Sardh, Serpine1,
Sh3bp5l, Sidt2, Sipa1l2, Sirpa, Six1, Slc24a3, Slc8b1, Slc9a9, Slit2, Snai1, Speg, Sphk1, Spsb1, Sptan1, Src, Srrm3, Ssbp3, Sulf2, Svep1, Syne2, Synpo, Sytl5, Tagln2, Tanc2, Tcf7l2,
Tcim, Timp3, Tjp1, Tle3, Tmcc3, Tmem200a, Tnfsfm13, Tpcn1, Tpt1-ps6, Traf5, Ubald1, Ubash3b, Ust, Vcan, Vgll3, Wdr62, Wnt7b, Zbed6, Zbtb47, Zcchc18, Zfp385a, Zfp428, Zfp704, Zfpm1, Zyx

Down-regulated or lower (250):
Dusp4, Eif1ad13, Tcf4, Gm12537, Wnk4, Resf1, Ccbe1, Eepd1, Pip5k1b, Gm14434, Fas, Ppp1ccb, Snw1, Gm16077, Immp1l, Azin1, Clcf1, Prkar1b, Pde1b, Vamp5, Aifm2, Fam107b, Rin2, Pknox1, Sybu,
Col4a5, Cox20, Ddhd1, Bach2, Tmem64, Osgin1, Bcl6, Steap2, Pak1, Pde1a, Ccdc80, Gngt2, Hoxc6, Atp1b1, Igfbp7, Coro6, Ccdc3, Ppic, Lpcat3, Foxq1, Wnt10b, Gm5697, Idi1-ps1, Emp1, Erfe,
Abi3, Mrpl34, Dnah7b, Adck1, Gm12194, Nudcd1, Mrm1, Dqx1, Rab11fip2, Lyrm9, Gm9493, Rai14, Rsbn1, Ano1, Nudt13, Oxnad1, St6gal1, Sned1, Kank3, Tlr1, Tgfb2, Tbc1d32, Ccdc170, Matcap2, Gm17709,
Rpl13-ps6, Cpt1a, Ap1s3, Ak3, Spata2l, Arl4a, Rgs17, Gpcpd1, Galnt18, Fam20a, Cavin4, Srgap3, Cbx3, Gal3st1, Megf6, Rnf152, Sorl1, C1ra, Duoxa1, Gm6981, Ddit4l, Inca1, Acss2, Mblac2, Kcnj2,
Rab30, Lgals1, Hspa1b, Npr3, Mmp11, Amd-ps3, F2r, Pcolce, Hoxc5, Carmil1, Hmgb1-ps2, Cers6, Acsl1, Id2, Rpl10-ps6, Eif1ad10, Dnah6, Eci1, Eif1ad3, Hoxc10, Clca2, Gm2042, Sfrp2, Nudt4, S100a13,
Pex5, Gm21970, Wsb1, Sema4b, Camk1d, Usp20, Pdgfb, Masp1, Slc30a4, 1110002E22Rik, Lrrc17, Tmem116, Dhrs7, Sap25, Dnajb4, Hpse, Ptpn22, Tmem170b, Snta1, Atl2, Aldh2, Loxl3, Gm28308, Abl2, Crocc2,
Gm7104, Myom1, Eif1ad8, Hmgcs1, Tlr4, Clu, Tgfbr1, Lmcd1, Cyp1b1, Tmem98, Deptor, Ripor2, Epdr1, Dhcr24, Themis2, Tcf7, Slco1a5, Rassf2, Retreg1, Prkar1a, Rapgefl1, Ccdc50, Pyroxd1, Col4a6, Arhgap6,
Prss57, Gpr141, Snx15, Cyp2u1, Klhl30, Tmem62, Pramel51, Gm10232, Cfap91, Col8a1, Khk, 5730596B20Rik, Trp63, Nfat5, Lrrc75a, Aqp1, Lurap1l, Klf4, Eif1ad7, Elmo1, Nrn1, Ces1g, Gm8623, Zfp968, Vav3,
Adra1d, Tdg-ps, Osr1, Sp8, Serpinb9d, Adgrl3, Slc4a11, Sdc3, Mgst1, Rasgrp3, Hmgcr, Galt, Bpnt2, Tns1, Dennd2c, Apol7e, Arnt2, Cdr2l, Krt13, Adss1, Sorbs2, 1700088E04Rik, Gm6335, Gm7384, GM21987,
Tprg1, Mme, Tifa, BC024139, Acadm, Thra, Hoxa3, Idh1, Ppargc1a, Dok1, Oxct1, Nfib, Magi3, Mnx1, Gm11703, Eif1ad6, Acsbg1, Pax8, Gm14176, H3f3c, 4930523C07Rik, Akr1b8, Ppp1r12b, Trabd2b, Fdft1

Study: GSE44158
